Gene set: Bestatin (hydrochloride)_NCI-H1792
Species: Homo sapiens
Database: Harmonizome dataset Tahoe Therapeutics Tahoe 100M Perturbation Atlas
Description: Bestatin (hydrochloride) perturbation in NCI-H1792 cell line (Tahoe Therapeutics)
Set type: drug perturbation
Association: gene-drug perturbation associations by differential expression of gene following drug perturbation
Measurement: gene expression by RNA-seq

Increased expression (100):
NAMPT, PCBP2, GPRC5A, FNDC3B, SOD2, CD44, CXCL8, HSP90AB1, PHLDA1, PABPC1, SMAD3, RBMS3, SIPA1L1, HIVEP2, TGM2, KDM2A, P4HB, EEF2, VMP1, IMMP2L, MCL1, USP34, HIF1A, TFPI, EGFR,
RERE, SAMD4A, EFNA5, CTNND1, COG5, NAV2, RBM39, VEGFA, MYH9, GOLGA4, HNRNPA1, CXCL5, TNIP1, ITGB1, MYC, FTH1, ELL2, SERPINE1, HUWE1, SEC24A, GALNT2, SPAG9, MAP2K1, KYNU, AKAP13,
NR3C1, RICTOR, MSN, SIK3, ATP2B4, HSPD1, FAM107B, SKAP2, PPFIBP1, MYO1E, GPHN, WDPCP, FBXL13, SEC23A, SND1, ARF4, ITCH, RNF19B, RB1CC1, FRMD4A, DSCAM, AP1G1, DOCK4, AKAP9, KSR1,
COPA, BIRC3, LRBA, APP, MYO1B, CCNL1, YBX1, TAF1D, KIF5B, HAS2, COXFA4L3, ECE1, PTEN, EIF3A, SMAD4, CANX, ATP13A3, GDI2, PRRC2C, HSPA9, NCOA7, FBXW7, CCT4, RAB8B, HERC4

Decreased expression (100):
FN1, ITPR1, TMSB10, GLCCI1, CAMK1D, HMGA2, GAPDH, MEF2A, CDH13, PSD3, VIM, S100A6, HSPA5, MTSS1, TIMP1, RAI14, TPT1, STC1, DST, KCNMA1, TFPI2, APBB2, IFI6, SCD, LMAN1,
MECOM, LRRFIP1, GRB10, H1-0, SERPINE2, BMERB1, NRG1, ENOSF1, BTG1, ANTXR2, NTN4, NPAS2, BMPR2, TIMP3, NRP1, NAP1L1, TMSB4X, DPYD, FAM20C, MAGI2, TPST1, S100A10, PYGL, ARL4C, RPL37A,
CLMP, CYP1B1, STAT1, COL7A1, SOX4, ARHGAP5, PARP14, FTL, RPS19, MACF1, LOX, RABGEF1, NAV1, CDK14, TGFB1, ZMYND8, GNGT1, IFI44L, AHNAK, ABCA6, LOC102724023, SUMF1, SLC5A3, TTC3, PRSS23,
CUX1, KDM3A, RPLP1, OXR1, NLRP1, ZCCHC2, RPL34, RGS17, SP100, LRMDA, ZNF804A, DTNA, ANK3, MAML3, ATP1B1, HLA-B, PTMA, LGALS1, GNAS, PCNX4, ANXA10, TMOD1, PTTG1IP, PDE4D, PTGIS
